Organism: Homo sapiens
Source: CM4AI KOLF21J CRISPRi Gene Perturbation Atlas, Harmonizome

Up-regulated genes (317):
ABT1, ADAMTSL2, ADCY7, ADGB, ADRA1B, ADRA1D, AGAP9, AIRIM, AJM1, AKAP3, AKAP5, AKR7L, ALG1, ANGPTL3, APBB1IP, APOBEC1, APOBEC3H, ARGFX, ARHGEF6, ARL14EPL, ARPP21, ASB6, ASB8, ATG4C, ATP2B3,
AVPR2, B4GALNT1, BCAS2, BDKRB1, BLMH, BTNL3, C11orf87, C15orf61, C17orf107, C1orf146, C1orf87, C22orf31, C7orf57, CACNG3, CAPSL, CARD18, CCDC157, CCDC169, CCDC194, CCER2, CD22, CD69, CDH5, CDHR5, CDKN1A,
CDKN2A, CELA2A, CELSR2, CFAP157, CFAP65, CFAP74, CFC1, CGB7, CHRD, CILP, CLEC2B, CLEC9A, CMPK2, COL19A1, CORT, CPB1, CPLX4, CRB1, CYP4A11, DAGLA, DDI1, DDN, DEFB131B, DLX3, DNAAF8,
DNAJA4, DNAJB13, DNASE2B, DOK4, DTX3, DYNLRB2, DZIP1, ECM1, EDAR, EFNA4, ELOVL7, EPGN, EPHX4, EPX, ERAP2, ERICH6, EXT2, FAM43B, FAM50A, FAM8A1, FATE1, FBXL8, FBXO8, FCHSD1, FER,
FGF21, FN1, FNDC5, FNDC7, GALNT15, GARIN1A, GATA5, GBP3, GCKR, GFI1B, GJA9, GM2A, GNB1L, GOLGA6A, GOLGA8N, GPAT2, GPC5, GPR85, GPRASP2, GPRC5A, GRIA2, GSC, GSTT2, H2BK1, H3C1,
H4C1, HDAC2, HHLA2, HLA-DQA2, HMGB4, HRH2, HSD11B1, IGF2BP2, IGFBP7, IL1R2, IL7R, IQSEC3, IRF8, IRX5, ISLR, ITGB3BP, JCHAIN, KAT6A, KCNS2, KLHL17, KLK15, KRTAP5-11, LCN12, LDLRAD1, LDLRAD2,
LGALS14, LHFPL7, LOC122455340, LPO, LRRC15, LRRC32, LRRC46, LRRC55, LRRD1, MAFG, MAP3K12, MATR3, MB, MCRIP1, MISP, MSX2, MTMR3, MTMR7, MTNR1B, MYBPC1, MYL7, N4BP2, NDUFAF6, NEXN, NIN,
NIPAL4, NLRP14, NMUR2, NOL11, NPFFR1, NPIPA8, NR4A3, NSRP1, NTN5, NTRK2, NUDCD3, NUFIP2, NXPE1, NXPH3, OAZ3, OCM, OGFOD1, OOSP3, OR11G2, OR14J1, OR2AG1, OR4D9, OR52A5, OR52H1, OR6B1,
OR7C1, P2RX3, PANO1, PARP3, PASD1, PATE2, PCBD1, PCDHB10, PCDHB6, PCDHGA1, PCDHGB4, PGBD1, PHETA1, PIGZ, PIMREG, PLA2G4C, PLS3, PLVAP, PNMA5, POF1B, POLR3B, POSTN, POU4F3, PPY, PRG2,
PRR18, PRR20G, PRR22, PRSS41, PRSS57, PSPN, PTPRH, PXT1, RAB25, RACK1, RASA4, RASA4B, RASGRF1, RFPL2, RFPL3, RHAG, RLN3, RMI1, ROPN1B, RPP30, RTP4, RUSF1, S100A14, SBSN, SCGB3A1,
SCN10A, SCNN1B, SELPLG, SEPTIN9, SIGLEC1, SKOR1, SLC30A4, SLC35G5, SMIM43, SMYD1, SNRNP27, SOWAHA, SPINK13, SPINK14, SPINK6, SPINT2, SPNS2, SRD5A3, SST, SSTR1, SYNDIG1, SYT2, TAF9B, TAFA3, TAS2R10,
TBC1D7-LOC100130357, TBX22, TDRD9, TEX12, TGM5, TGM7, THAP5, TKTL2, TMEM191B, TMEM260, TMEM72, TMPRSS15, TNFRSF13B, TNFSF4, TPPP, TPPP3, TPST1, TREH, TRH, TRIML2, TSGA13, TTC24, TTF2, TTLL10, TUBA3E,
UBXN10, UNC13C, UTS2, UXS1, VAX2, VGLL2, VIRMA, VPS18, VWA3B, VWA5B1, WDR87, WFDC13, ZBTB16, ZC3H12D, ZMYND15, ZNF217, ZNF565

Silenced gene: CASTOR2
